# KU-C104139

Organism: Homo sapiens
Source: Enrichr library LINCS L1000 Chem Pert Consensus Sigs
Set type: genes differentially expressed after treatment with a drug or compound
Resource: https://maayanlab.cloud/sigcom-lincs/#/Download

Up-regulated or higher (246):
MSL1, TFF1, MID1IP1, SCG5, IPO5, ATP6V0E2, S100A6, TNFAIP2, GULP1, TM7SF2, ME3, RGS5, RBM28, DCLK1, GNAS, FOXG1, HLA-DPB1, CCN3, SRSF1, STUB1, ALG8, TBC1D16, HOXC6, PLAAT3, LEFTY1,
CX3CL1, PGGHG, LRRC17, P2RY13, GABRP, AZGP1, MOCOS, PDZK1IP1, HSPA1A, DLAT, PEBP1, S100A10, ELAVL1, GPM6B, PI3, HLA-DQB1, BCR, TM4SF1, CXCL5, PODXL, WFDC2, DDAH1, GGCT, EPCAM, ESR1,
PLXNC1, COL10A1, TLR4, GJA1, GATA3, OXA1L, DPYSL3, QDPR, AGR2, TFCP2, RSF1, METTL17, GYS1, PAWR, FPGS, BBOX1, SNRNP70, KCTD14, HOMER2, NPY, NARS2, REG3A, TPD52L1, TMEM158, PLPP2,
MPZL2, DAZAP1, NAV3, CPB1, ASPN, EPHX1, SCGB2A1, KLK10, PLK2, CXCL3, TMPRSS3, CDH1, HLA-B, STX3, CHAC1, ANXA3, MAP3K5, SPINT2, IFI44, PRDX2, TSPAN8, GALNT3, SESN1, REG1A, CFB,
VCAN, CTSH, MAGEA6, CDK9, CADPS2, RARRES1, RPS26, POLR2H, SLCO3A1, ARMCX1, GRIA2, ATXN7L3B, RRS1, MSN, TACSTD2, LRP2, PAK1, NOX4, SFRP4, KLK5, MX1, MLF2, LRIG1, DUS1L, GALNT12,
G0S2, MMP11, CXCL14, IDO1, GPI, GPRC5B, CLEC11A, VPS28, ZBTB18, SCNN1A, MICALL1, NAV2, SLC37A4, RGS4, CBX6, DEPTOR, CASP2, CXCL1, MGAM, TMC5, YWHAH, SOX9, SLC6A14, CCK, PDLIM4,
TRIB2, SYNJ2, RBBP8, CADM1, CEACAM6, IFRD2, TRIP6, CXADR, NTS, SET, REPIN1, SMPDL3B, HOOK2, MXRA7, NME4, SUPT16H, CHI3L1, POLD3, MICA, PDZK1, FAM149A, EFR3A, FOXM1, CDC20, SFRP1,
DNMT3B, THAP12, IFITM3, IL13RA2, PDK4, TNFAIP6, NMU, STC1, CXCL9, TRIM22, CBLC, DHCR7, LTBP3, GSTP1, PLAU, MRPS30, LTF, LIN28A, MAP7, MMP3, PSMD2, PLXDC1, PROM1, VTCN1, LRRC15,
CNN3, MAGEA3, VNN1, VSNL1, VPREB1, EDNRB, NCOR2, MANSC1, NFE2L3, HNRNPUL2, LSR, TMEM184B, EPHA4, UCP2, GSTA1, BSPRY, ACP6, POSTN, RNASE6, LSM5, LCN2, TCN1, CX3CR1, ATP5F1D, NPY1R,
MS4A3, DACH1, LGR5, PNMA8A, CA2, ESRP1, TYMP, ATP1A1, GAB2, CLNS1A, COPS7A, SLCO4C1, C3, MET, CYB561, NUP205, PAX6, NME3, AAMDC, TNC, SDR39U1

Down-regulated or lower (246):
ABAT, ABCC4, ABCG2, ACAN, ACAT2, ACTR3, ADAM9, ADGRG6, ADH5, ADM, ADRB2, AIM2, AKR1B10, AKR1C1, AKR1C2, ALDH5A1, APOC1, APOD, AQP9, ARL3, ATF3, ATP2A2, ATP8B1, BPGM, BPHL,
C1QL1, CA12, CA4, CAMK2N1, CASP10, CCNG2, CD48, CEACAM7, CFDP1, CHST15, CLCA1, CLCA4, CLEC3B, COL2A1, COL9A3, COLEC12, CPS1, CROT, CRTAC1, CSF2RB, CUX1, CXCL13, CYB5A, DAAM1, DEK,
DENND1B, DHRS2, DHRS7, DIP2A, DIPK1A, DLK1, DMD, DNAJC6, DNMBP, DSP, DUSP5, EDN3, EFEMP1, EIF5, ELF4, EMP2, EPN2, ETFA, FBXW12, FCGR2B, FCN3, FGA, FGFR1, FGFR3, FGL1,
FN1, FOXD1, FSD1, FTH1, FZD2, GABARAPL2, GLS, GPRC5A, GPX2, GUCA2A, GZMB, HADHB, HAUS2, HK2, HLA-DQA1, HMGCS2, HOPX, HPGD, HSD11B1, HSD17B4, HSPA12A, HSPA13, HSPA2, HSPA8, IER5,
IFNGR1, IGFBP4, IKZF1, IL1R1, ISOC1, ITGA8, ITM2C, JPT1, KAT2B, KCND3, KLF9, KMO, KRT20, L1CAM, LAMA4, LBH, LDOC1, LEPROT, LIMS1, LITAF, LOXL2, LPL, LRP4, LYPD1, MAFF,
MAOA, MARCO, MATN2, MB, MBOAT7, MGLL, MME, MMP13, MMP19, MS4A12, MT2A, MUC5B, MYL4, NEDD9, NNAT, NOTCH2NLA, NPIPB3, NPTX2, NRIP1, NT5C2, NUDT11, OPN3, P4HA1, PANK3, PCK1,
PDCD4, PDE10A, PEG3, PENK, PHTF2, PKNOX2, PLA2G2A, PLAG1, PLAGL1, PLIN2, PLPP3, PLPPR1, POLR1B, PPM1A, PPP1R3C, PRL, PRR11, PSMD10, PTPN13, PTPRE, QKI, RAB11FIP1, RAB8A, RBP4, RGCC,
RHOBTB3, RIOK3, RPL26L1, RRP12, RTN1, SAR1B, SASH1, SCGB1A1, SCN3A, SDC2, SEC24A, SEC62, SEL1L, SFTPA2, SGCE, SH3GL3, SIK1, SLAMF7, SLC1A3, SLC24A3, SLC26A2, SLC26A3, SLC2A1, SLC30A1, SLC38A1,
SLC38A2, SLN, SOWAHC, SOX11, SPOCK1, SQOR, SRC, SRGAP2, SRGN, STK10, STXBP2, TAX1BP1, TFPI, TGFBI, TGFBR3, TGM2, THBS1, TIMM9, TIMP3, TMED5, TMEM100, TMEM131, TMEM45A, TMEM59, TNFAIP8,
TNNI2, TOR1A, TSPAN7, TUBB2A, TXNDC15, TXNDC9, TXNIP, UBB, UBE2E3, UBQLN2, UGT2B15, UPK3B, VAMP8, WBP1L, WNT5A, YIPF6, YPEL5, ZEB1, ZG16, ZNF160, ZNF721
